# Coexpressed Gene Module M15 From Human Brain PMID20616000

Organism: Homo sapiens
Source: Enrichr library HDSigDB Human 2021
Set type: gene signatures collected for Huntington's disease research
Resource: https://www.hdinhd.org/

Genes (302):
COX10, CPN1, CYB561, AVPI1, IFNA21, SPRR1B, CYP2C9, KRT2, HAUS5, OASL, CD40, OGFOD2, TMEM222, MYO1C, FANCF, IL12B, RIN3, IFNA16, OARD1, IFNA14, PEX16, CEACAM6, PSG6, PSG1, DCT,
GNAO1, ANKRD13D, NOCT, CSN2, SLC2A9, SIGLEC6, CHST4, R3HDM4, PGAP3, TMEM161A, NPPA, HDAC6, G6PC2, LIMS2, SFTPB, CYP2C18, ALPP, NAGA, LGALS9C, HTR3A, ZRSR2P1, RABEP2, AGPAT2, GLYAT, UBE2Z,
P2RY4, CNMD, TAF4B, IFNA6, RAMP3, TRIP10, NEUROD2, CEACAM1, ELAC2, SZRD1, PLSCR3, PZP, WRAP53, RBMS3, GSK3A, GSTA5, IGHMBP2, ARHGEF16, DNPEP, PSG9, DRD5, VPS26C, FASTKD3, CEBPZ, GRPR,
IFNA1, CHRNA9, DUSP13B, IL17RC, GSTA2, HOXB6, OPRM1, ARMCX6, SLC28A3, LGALS9B, DDX11L8, CIB1, CNR2, PPP2R5D, IFNA10, CPSF7, RPGRIP1, ETNK2, CFL1, SCN10A, KCNMB1, CD33, EPS15L1, ALPI, HTR1F,
BMP15, SEMA4G, SLC20A2, GGT1, PLA2G6, ZC3H3, SFN, ZRSR2, DEPDC5, KLK13, TUBGCP5, COL11A2, PPP2R3C, PLEKHM2, SEMA3F, MID2, LMAN2L, DOLPP1, ACRV1, ART1, PDGFB, TRMT11, GMPPA, FBXO11, OR1F1,
IFNA7, MUC3A, TBL1XR1, ALPG, IFNA4, IL1RAPL2, DHX32, STRADA, MLPH, GGTLC3, CYP4A11, RPA1, FGF4, PPP1R3E, PSG3, FMO2, GGTLC2, CYP2A7, ITPKC, FBXW11, GPR12, RUFY3, CD80, IL2RG, TBC1D9B,
LPAR3, PAX8, ADTRP, A1CF, CYP4A22, SLC2A1, TNFRSF25, SRP19, PIWIL2, TMEM92, MAPKAPK5, CBX1, PSG7, MMP14, TAC3, KCNJ15, LIMD1, PPP1R14D, C1QL1, CEACAM5, ARFRP1, MUC3B, XPO6, GAK, DENND1C,
INTS5, CATSPERZ, ZFAND3, VIPAS39, IFNA2, HOXA6, TMPRSS15, ZDHHC7, ADAP1, TRAPPC9, ZW10, SOX15, MFN2, RPS6KA6, OR1F2P, PPM1F, CYP2C19, TRIM14, ZBED5, REXO4, SIAH2, PRL, GGTLC1, ERAL1, FMO4,
MTSS2, UBE2C, NOL8, AVPR1A, CYP2A6, MVK, WNT6, BUB3, AP3S2, FICD, CYP2A13, GSTA3, IFNA8, RASSF7, CILP, GSTA1, GIMAP5, PSG8, IFNA13, IFNA5, KDM6B, SLC7A9, PER1, EDAR, SLC17A9,
AKIRIN2, PRKACA, PRODH2, FKBP3, UTP3, GABRR1, RIPOR1, CD84, PXMP4, SIRT3, KCNH2, PSG4, JAK3, BCCIP, ACKR5, UQCRB, NAA60, HOXB5, LAMA4, IFNA17, CEP43, ZBTB48, XDH, WHR1, HGH1,
TCTN3, CEACAM7, IKBKG, ZMIZ2, KLRG1, MYO15B, SASH3, HSPB6, DDX12P, KLK1, PAPPA2, MNAT1, PRKD2, ARL4D, OS9, ABHD4, ZNF384, FANCC, ALS2CL, GGT2P, TBC1D13, WDTC1, RPRD2, TRIM10, CHRNE,
PRF1, LYRM2, ADAMTS9, DAP3, LGALS9, SLC1A7, CS, MSRA, FGR, CACNG4, HSF2BP, MYO5C, SLC12A7, APBB3, LMF2, DTNB, PDPK2P, FXYD3, PGLYRP4, DMWD, DDX11, TREX1, PPP1R13L, RNF122, GGT3P,
MIER2, PDPK1

Study: PMID:20616000
